Organism: Homo sapiens
Source: Harmonizome dataset NIBR DRUG-seq U2OS MoA Box Gene Expression Profiles
Set type: drug perturbation
Association: gene-drug perturbation associations by differential expression of gene following drug perturbation
Measurement: gene expression by RNA-seq

Increased expression (10):
SPCS1, RPL31, RRP7A, MCM5, RBM3, NME1, CDC20, PPDPF, RPS28, STYXL1

Decreased expression (2):
ABAT SMG1

Gene set: BC-74-QN56_0.1uM
Dose=0.1uM, (1S,2R)-N-[1-(2,3-dihydro-1,4-benzodioxin-6-yl)ethyl]-2-phenylcyclopropan-1-amine, Lysine-Dependent Demethylase 1A (LSD1) Inhibitors targeting KDM1A (Novartis, 76324808)
Link: https://pubchem.ncbi.nlm.nih.gov/compound/76324808
